Organism: Homo sapiens
Source: Enrichr library LINCS L1000 Chem Pert
Set type: genes differentially expressed after treatment with a drug or compound
Resource: https://clue.io/

Up-regulated or higher (27):
- ABL1 (ABL proto-oncogene 1, non-receptor tyrosine kinase)
- ADH5 (alcohol dehydrogenase 5 (class III), chi polypeptide)
- AMACR (alpha-methylacyl-CoA racemase)
- ANK1 (ankyrin 1)
- ANXA2P1 (annexin A2 pseudogene 1)
- APOE (apolipoprotein E)
- ARHGAP28 (Rho GTPase activating protein 28)
- BHLHE40 (basic helix-loop-helix family member e40)
- CA12 (carbonic anhydrase 12)
- CA14 (carbonic anhydrase 14)
- CACNG5 (calcium voltage-gated channel auxiliary subunit gamma 5)
- CACYBP (calcyclin binding protein)
- CCR9 (C-C motif chemokine receptor 9)
- CEP85 (centrosomal protein 85)
- CHRDL1 (chordin like 1)
- DNAH3 (dynein axonemal heavy chain 3)
- EIF1AX (eukaryotic translation initiation factor 1A X-linked)
- FDFT1 (farnesyl-diphosphate farnesyltransferase 1)
- FGA (fibrinogen alpha chain)
- GHR (growth hormone receptor)
- GMNN (geminin DNA replication inhibitor)
- HS2ST1 (heparan sulfate 2-O-sulfotransferase 1)
- HTR5A (5-hydroxytryptamine receptor 5A)
- NOTCH1 (notch receptor 1)
- PRAF2 (PRA1 domain family member 2)
- PROS1 (protein S)
- ZNF821 (zinc finger protein 821)

Down-regulated or lower (5):
BABAM2 FKBP1A MVB12B NTRK2 WASF3

Gene list: CPC017 MCF7 24H-h 89 dihydrochloride-10.0
